Organism: Homo sapiens
Source: Harmonizome dataset CM4AI KOLF21J CRISPRi Gene Perturbation Atlas
Set type: gene perturbation
Association: gene-gene perturbation associations by differential expression of gene A following perturbation of gene B
Measurement: gene expression by RNA-seq

Increased expression (302):
ROM1, IGIP, TEDC1, PLA2G4B, RIBC1, LILRB3, MIA, CTSO, SH3TC2, ALX3, KLRF2, IL21R, HMGCLL1, EMP1, SLC31A2, TMEM86B, SLC26A1, GDF6, SLC5A11, CPM, ANGPTL3, ZPBP, LOC124903233, PCDHGC3, ATP13A5,
RAD21L1, FBXL14, ADAM12, GUCY2F, RGPD6, PARP10, PLA2G5, CDH5, IL15RA, PLCXD3, DNAJC5B, CAPN14, PDE6C, ENPP6, ELF4, PDILT, NDRG1, MEP1A, FAM3D, NTRK2, SIX3, SPDYE6, HLF, SERPINA11, WNT3A,
SIGLEC7, GFI1, SPRR1B, BRINP2, NAPSA, NPIPA5, HBM, TREML2, B3GNT8, BMP2, GALR3, ETV7, PAX5, PAX3, PTH2, SPINK1, CABP4, PGAM2, PON1, PDYN, STAP1, TMEM151A, TM4SF20, PCDHGB3, CRISP2,
LRRC56, AIFM3, SPAG6, FAM240C, ACP3, NECTIN4, PSPN, HAO2, OTOA, CAPN9, CD300LF, TRPC7, BNC1, DNAAF1, MLN, TBC1D3L, DEPP1, DNAI7, CALHM5, LRRC8C-DT, AGA-DT, C8orf90, OOSP4A, OOSP4B, ARMH2,
CPHXL, CFAP107, TENT5D, MPIG6B, CABCOCO1, PLPP4, ANO3, TMPRSS4, TREX2, SH3TC1, IL6, OR2A14, SIM2, CALCA, BBS5, AMBP, CHRD, TNFRSF18, MAGEB3, DMP1, PTPRH, GJD2, TMEM179, OPLAH, SAG,
GRAP, PCP4L1, F5, HNF1B, LTF, NPIPB8, NOXA1, BLNK, VCX3B, PTCHD3, C7orf57, PTPRQ, TAF9B, PTGDS, SHOX, GRIN3B, TEX19, FOXE3, CRHR1, PCDHGA3, CHRFAM7A, SIAH3, PRAM1, BCAS1, HLA-DQA2,
HK3, POTEI, KLK8, NUTM2D, FAM25A, MC5R, PHOSPHO1, LRRC32, ARG1, WFDC1, KLF2, KLF1, ZNF703, LCT, TNR, KCNS1, TIGD3, HAVCR1, SPINK9, ALAS2, C22orf42, PDCL2, ENTPD8, FAM209A, EBF3,
GAL3ST2, PEBP4, CXCR5, SEZ6L, CFB, TMEM184A, OSR1, PITX3, ANXA2R, ARHGAP40, GRM6, ELL3, CCNA1, RNASE9, GBX2, FAM161B, CXorf58, SFTA2, ZNF304, TLDC2, FCER1G, TMEM52B, SERPINB3, ANXA8, ZPLD1,
NT5C1B, PRH2, AGAP2, TMPRSS12, LY6G5C, SCNN1B, IL32, IL33, RBM20, LOXL4, INSL3, LGALS14, PFN4, PENK, PRCD, CDCP2, ZFAND1, DYRK4, CRLF2, SLC66A1, MRPL48, SERHL2, PALM, DAG1, SIGIRR,
ADNP, MSL2, HMGA1, CRACR2B, ATP8B3, MARVELD1, CNDP1, CDKN2D, NRG3, GAMT, L3MBTL4, CENPE, SLA, SERPINA10, KPNA4, BDH1, FGF12, PLD2, SMCR8, CTNNBL1, ATP6V0A1, QARS1, FHL1, FBXO42, MFHAS1,
ACACB, GCNT7, ZNF319, ZNF750, OTOGL, SULT1C4, CCDC159, HNRNPA1L2, C17orf114, CEP85L, EIF1AX, RND3, HERC4, MARCHF8, AP3S2, MAP6D1, PTK2B, RIF1, SLC8A1, RAB4B, THG1L, POGLUT3, CKB, ING5, PELP1,
RCOR3, RMND5B, BAZ2A, CD81, STK3, YY1AP1, AMFR, PTRHD1, CSF2RA, TAF4, DTX3, DDAH1, ADAM19, CGNL1, ZBTB18, BTBD2, GNG2, GRB7, GSTCD, PDIK1L, TGS1, NOP9, COA7, MAGI3, EZH2,
LAMA5, PARPBP

Decreased expression (117):
C2orf92 CAMSAP3 SIAE TMEM81 HYPK CYP26A1 ZNF804B HRC WFDC13 GFRA3 SOBP ABCA13 LIMS2 SHD GMNC LEKR1 S1PR2 CIMAP3 TSGA10IP PRB2 MEP1B MAP3K6 ZNF284 MBLAC1 SFTPD
SERPINF2 MX1 TMEM187 SLC2A9 ADRA2A IFI35 TPTE2 GP1BA RBPJL DGKQ VPS9D1 SPEG RCC1L ESYT3 MIEF2 EOLA2 TAF6L CTSC ZC3HAV1 ACP1 BBS9 SCRIB DYNLT2B DNAJC30 RPS29
HEATR5B OXA1L MAP2 SLC20A2 DLC1 OTUD1 TSPOAP1 ZNF841 RABGGTA FAM131B KDM3B MRPL19 HTR2B TMEM234 MAPRE3 LCP2 HEMK1 POLD3 NUTM2E INAFM1 PLEKHN1 RDH12 ABHD14A PCBP2 CYRIA
AFG2A AKAP11 UTP14A CRMP1 ZDBF2 NFU1 TM6SF2 RAP1GAP KCNA3 CNBD2 UNC5CL NRDC TACO1 FAM124A SLC25A42 NADSYN1 CCDC77 OSBPL8 SKAP2 IARS1 LMCD1 MTMR8 PTAR1 SEH1L EPM2A
SLC22A3 ACAD8 DCUN1D2 ACADVL LDLRAD3 PDGFB TUBGCP2 SPC24 BBS10 RAB6B PPRC1 DDX6 BBC3 MAP1LC3B IRF1 THBS3 ZNF420

Gene list: PHKA2
phosphorylase kinase, alpha 2 (liver). Phosphorylase kinase is a polymer of 16 subunits, four each of alpha, beta, gamma and delta. The alpha subunit includes the skeletal muscle and hepatic isoforms, and the hepatic isoform is encoded by this gene. The beta subunit is the same in both the muscle and hepatic isoforms, and encoded by one gene. The gamma subunit also includes the skeletal muscle and hepatic isoforms, which are encoded by two different genes. The delta subunit is a calmodulin and can be encoded by three different genes. The gamma subunits contain the active site of the enzyme, whereas the alpha and beta subunits have regulatory functions controlled by phosphorylation. The delta subunit mediates the dependence of the enzyme on calcium concentration. Mutations in this gene cause glycogen storage disease type 9A, also known as X-linked liver glycogenosis. Alternatively spliced transcript variants have been reported, but the full-length nature of these variants has not been determined.[provided by RefSeq, Feb 2010] (NCBI Entrez Gene Database, 5256)
